STK10
Homo sapiens, Enrichr library LINCS L1000 CRISPR KO Consensus Sigs

Set type: genes differentially expressed after knockdown, knockout, mutation or overexpression of the named gene
Resource: https://maayanlab.cloud/sigcom-lincs/#/Download

Up-regulated or higher (247):
CTSV, S100A7, CFD, TGFA, MAGEA12, PERP, CALCA, ANKRD49, STIP1, COL4A1, NKX3-1, CCNF, ETV1, CD93, CLDND1, CD9, SNAP25, MTF2, PHACTR2, RPS26, GRK5, NPTX2, ACAT1, GBP2, PI3,
GATA6, PPP6C, CLEC11A, SMAP1, LRRC8B, APLNR, CXCL1, IFNGR1, S100A10, ASS1, CD55, ANAPC15, EGLN3, HK2, RIMS2, PTGER4, MAFB, MAGEA6, RFC5, MT1X, ZNF395, HOXC6, GPN3, SLC2A1, S100A2,
ASCL1, MAIP1, CAV1, GNA15, ADGRF5, RGS16, S100A8, CTNNAL1, S100A11, L1CAM, SLC25A24, PYROXD1, KRT7, EMP1, TIGAR, TRIM36, LMO4, TLE5, TUBB4A, ANK2, DDIT3, DNAJB1, TCP1, PEX3, IER3,
CES2, ARG2, CXCL8, GNA11, CHORDC1, PMAIP1, NAP1L2, ENOPH1, AGPAT5, SLC35A3, GALNT3, DNAJB6, ATP6V1B2, CXCL2, EVI2A, GOLT1B, DPM1, CENPU, F13A1, CYP26B1, KCNK3, PDCD10, IL32, LPAR6, HCCS,
MT1E, HSPA6, LHFPL6, MAGEA3, MECOM, RIMS3, TCEAL9, ABHD6, ING3, SCPEP1, KRT18, RIN2, CAST, CXCL3, GPX1, RNASET2, RGCC, PHYH, TMEM135, NHERF1, CREG1, MGST2, RAB6B, VRK1, TMEM126B,
AK4, UCP2, GAL, GBE1, RTCA, SCAND1, DUSP7, AFF1, FRS2, CPVL, COL15A1, ITM2A, ST18, PVALB, NELL2, PPP1R15A, ENO2, TTK, FADS3, G0S2, JAG1, CLGN, AOC1, MRPL18, WFDC2,
ARTN, P3H2, OTULINL, ARHGEF3, PIGA, HSPA4L, RFX5, STAM, STAR, TXNDC9, MT1H, CIAPIN1, CHGB, CTBS, NDUFAF4, ATF3, ROGDI, HEBP2, SDHD, ATG5, BAG3, RAP2A, CD34, SCNN1A, SYT1,
LPAR2, CENPE, NAT1, CYCS, MAL, FDX1, PDE10A, GSTA1, SSX1, PDE2A, RPP38, BAMBI, HDAC9, CDKN1C, THBS1, SORD, MTMR2, C7, SLC27A3, CKS2, SPTSSA, PAK1IP1, OLFM1, CSTA, AK1,
TP53I3, MSL2, SIX1, ELANE, INSR, SLC2A6, GTF2B, COXFA4L2, EAPP, PODXL, CHAC1, COTL1, PLA2G2A, KLHL21, PTS, SDC4, SRD5A1, NDRG1, ARHGDIB, GAPDH, OLFML2A, TRAPPC3, PCDH17, COX7A1, COQ2,
RGS5, KRT6A, CDH5, SLC2A3, EED, CA9, CITED2, HBEGF, PLVAP, CLEC2B, SLC38A1, INA, NIT1, PITX1, ADM, YWHAH, GPSM3, RAB5IF, CAV2, PDGFA, GIMAP6, RHOB

Down-regulated or lower (243):
ABCC4, ABHD11, ACOX2, ACP5, ACTN1, ADAR, ADD3, AGTR1, ALCAM, ALDH5A1, ANO3, APOM, AQP9, ARAP2, ARG1, ARID4B, ARNT2, ASPN, ATP9A, AZGP1, BCAS3, BCL2A1, C4BPA, CA12, CD59,
CDC25B, CDH2, CDO1, CEACAM6, CEMIP, CERK, CFI, CHI3L1, CKAP4, CLC, CLDN3, CLDN4, CLU, CNR1, COL10A1, COL11A1, COL21A1, COLEC12, COMP, CPA3, CRABP2, CSF2RB, CTSK, CXCL12, CYBRD1,
CYFIP2, DAP, DAPK1, DDAH1, DENND1B, DENND2D, DKK1, DMTF1, EGR3, EIF3B, EMX2, ENPP4, EPS8, ERLIN1, EXT1, FAM120A, FAP, FARP1, FASN, FDPS, FGF13, FGFR3, FHL1, FKBP11, FUS,
FZD7, GAS1, GAS2, GATM, GDF15, GLS, GNE, GOLGA8A, GOLGA8H, GPNMB, GRB14, GRB7, GREM1, GSAP, HDLBP, HEY1, HLA-DRB1, HMGCR, HMGCS1, HNMT, HPGD, HSD11B1, ID4, IFI35, IFI44,
IFI44L, IFI6, IFIH1, IFIT1, IFITM1, IFITM2, IFITM3, IGFBP6, IL13RA2, IL17RB, INHBA, IRF7, ISLR, ITGBL1, KAT2B, KCNJ15, KLK5, LAMC1, LDOC1, LEPR, LGALS3, LGALS3BP, LIMS1, LITAF, LRRC17,
LTF, LY75, MAB21L1, MACF1, MAGED1, MAMLD1, MAN1A1, MAP3K8, MDK, MEST, MFAP2, MGLL, MLEC, MLPH, MMP7, MOXD1, MX1, MX2, MYH10, NETO2, NISCH, NKG7, NPR3, NUCB2, NUP62,
OAS1, OAS2, OAS3, ORM1, PAPSS2, PARD3, PCGF2, PCK1, PCOLCE, PDGFRA, PDLIM4, PENK, PGLS, PHF11, PLXNC1, POSTN, PPIC, PRKAR1A, PRKCA, PRRX1, PSMB8, PTPRZ1, QPRT, RAD23A, RAI14,
RAPGEF2, RASGRP1, RBMS1, RIPOR2, RNF43, RPS4Y1, RSAD2, RUBCNL, SCGB1A1, SCGB1D2, SCGB2A2, SCUBE2, SDC1, SERPINF1, SERPING1, SLC25A1, SLC2A10, SLC37A4, SLC38A10, SLC39A6, SLC3A1, SLC4A4, SLC67A1, SLC75A1, SLC7A1,
SMAD7, SMARCA1, SORL1, SOWAHC, SOX9, SPARC, SPHK1, SPON1, SPRED2, SRC, STC2, TBC1D9, TFPI2, TFR2, TGFBI, THBS2, THY1, TIMP1, TIMP3, TLE4, TMEM158, TMEM255A, TMPRSS3, TNFRSF12A, TPBG,
TPM2, TRAF5, TRIP6, TTC3, TTC38, UBE2L6, UCHL1, USP12, WFS1, WIPI1, WNT5A, XPNPEP1, XYLT1, YME1L1, ZEB1, ZFP36L1, ZMIZ1, ZMYM2
